# LJP009 A375 24H-CGP-60474-0.37

Organism: Homo sapiens
Source: Enrichr library LINCS L1000 Chem Pert
Set type: genes differentially expressed after treatment with a drug or compound
Resource: https://clue.io/

Up-regulated or higher (161):
FOSB RETREG1 NR4A1 CCN2 MSN CD47 HLA-DPA1 ELN PRKACB HIP1 ATF3 TFPI2 SLC37A4 WSB1 SHC1 SPOP MXI1 ITM2A NDUFA1 MT1E RGS5 DUSP1 RARRES2 SLIT2 IL2RG
PLXDC1 ALDH1A3 MAPKAPK3 HLA-DMA ACKR3 IER3 PCOLCE2 UQCRQ FRZB JUNB BTG2 AMOTL2 EGR3 AQP1 NR4A2 PLA2G2A G0S2 TYMP TUSC3 PCSK5 EMP1 GUK1 FIS1 BHLHE40 HLA-G
ORAI2 CCL8 CPVL CCL19 CXCL13 VPS28 SDC2 HSD11B1 H1-2 WFDC2 CDKN1C SORD COX17 ME1 RND3 ABHD14A IGFBP2 MDFIC TRIB2 WLS ERBB4 IGF1 NDUFS7 IFITM1 TMSB15A
RBP1 ITK PIR R3HDM4 CD1E PSENEN EFEMP1 GUSBP3 DMTF1 FOS KCNJ2 ALDH1A2 MN1 ADGRF5 ICAM3 IFITM2 CD4 COXFA4L2 GADD45B CLDN7 HSPB8 PSMB9 H1-10 CPB1 TAGLN2
EGR1 CFI AOX1 MEIS1 PDGFRA GPX3 IFT57 STC1 ADH1B NR1H2 CDH6 TYROBP CLU TNC COL14A1 TSPAN1 COX8A CCN1 CES1 POMGNT1 F3 LGALS2 ANXA1 CKB FGL2
PDZK1 DNPH1 P4HTM CFD COG5 CD1B EGR2 RHOBTB3 RHOC ALDH5A1 KLF2 PTGS1 MT1M ZSCAN18 PTN LCN2 SERPING1 HLA-DPB1 DDHD2 SOCS3 GPC3 UCHL1 CNN3 SPON1 NTS
MAMLD1 ADAMTS1 IL6 C7 BBLN ATP2B1 RBP4 CPE TRD CD48 LYN

Down-regulated or lower (121):
- ACSL3 (acyl-CoA synthetase long chain family member 3)
- ADGRG6 (adhesion G protein-coupled receptor G6)
- AMIGO2 (adhesion molecule with Ig like domain 2)
- ARL6IP1 (ARL6 interacting reticulophagy regulator 1)
- ATMIN (ATM interactor)
- ATP1B1 (ATPase Na+/K+ transporting subunit beta 1)
- AURKA (aurora kinase A)
- BAG3 (BAG cochaperone 3)
- C2CD5 (C2 calcium dependent domain containing 5)
- C6orf62 (chromosome 6 open reading frame 62)
- CALML5 (calmodulin like 5)
- CCNA2 (cyclin A2)
- CCNB2 (cyclin B2)
- CD58 (CD58 molecule)
- CDC20 (cell division cycle 20)
- CDC25B (cell division cycle 25B)
- CLTA (clathrin light chain A)
- CSNK2A1 (casein kinase 2 alpha 1)
- CTSH (cathepsin H)
- CXCL5 (C-X-C motif chemokine ligand 5)
- DNAJB1 (DnaJ heat shock protein family (Hsp40) member B1)
- EIF5 (eukaryotic translation initiation factor 5)
- ELAVL1 (ELAV like RNA binding protein 1)
- ELF5 (E74 like ETS transcription factor 5)
- ESF1 (ESF1 nucleolar pre-rRNA processing protein)
- FABP7 (fatty acid binding protein 7)
- FASTKD5 (FASTK mitochondrial RNA regulator 5)
- FERMT1 (FERM domain containing kindlin 1)
- GABBR2 (gamma-aminobutyric acid type B receptor subunit 2)
- GABRP (gamma-aminobutyric acid type A receptor subunit pi)
- GINS1 (GINS complex subunit 1)
- HK1 (hexokinase 1)
- HOXA5 (homeobox A5)
- HPGD (15-hydroxyprostaglandin dehydrogenase)
- HSPA8 (heat shock protein family A (Hsp70) member 8)
- IDH3B (isocitrate dehydrogenase (NAD(+)) 3 non-catalytic subunit beta)
- IDI1 (isopentenyl-diphosphate delta isomerase 1)
- IGHD (immunoglobulin heavy constant delta)
- IGHM (immunoglobulin heavy constant mu)
- ITPKB (inositol-trisphosphate 3-kinase B)
- JCHAIN (joining chain of multimeric IgA and IgM)
- JMJD6 (jumonji domain containing 6, arginine demethylase and lysine hydroxylase)
- KPNA2 (karyopherin subunit alpha 2)
- KRT14 (keratin 14)
- KRT23 (keratin 23)
- LTF (lactotransferrin)
- MALT1 (MALT1 paracaspase)
- MARCKS (myristoylated alanine rich protein kinase C substrate)
- MARCKSL1 (MARCKS like 1)
- MAVS (mitochondrial antiviral signaling protein)
- MED17 (mediator complex subunit 17)
- MELK (maternal embryonic leucine zipper kinase)
- MKNK2 (MAPK interacting serine/threonine kinase 2)
- MREG (melanoregulin)
- MRPL57 (mitochondrial ribosomal protein L57)
- MYBPC1 (myosin binding protein C1)
- NOP56 (NOP56 ribonucleoprotein)
- NUP62 (nucleoporin 62)
- NXT1 (nuclear transport factor 2 like export factor 1)
- PACSIN3 (protein kinase C and casein kinase substrate in neurons 3)
- PANK2 (pantothenate kinase 2)
- PARP2 (poly(ADP-ribose) polymerase 2)
- PCNA (proliferating cell nuclear antigen)
- PLIN2 (perilipin 2)
- PLK1 (polo like kinase 1)
- PNP (purine nucleoside phosphorylase)
- POU2AF1 (POU class 2 homeobox associating factor 1)
- PROM1 (prominin 1)
- PRPF4 (pre-mRNA splicing tri-snRNP complex factor PRPF4)
- PRRC2C (proline rich coiled-coil 2C)
- PSCA (prostate stem cell antigen)
- PSD3 (pleckstrin and Sec7 domain containing 3)
- PSMG1 (proteasome assembly chaperone 1)
- PTPN12 (protein tyrosine phosphatase non-receptor type 12)
- PTX3 (pentraxin 3)
- QPCT (glutaminyl-peptide cyclotransferase)
- RAE1 (ribonucleic acid export 1)
- RASSF2 (Ras association domain family member 2)
- RFC3 (replication factor C subunit 3)
- RFTN1 (raftlin, lipid raft linker 1)
- RNF6 (ring finger protein 6)
- RNPS1 (RNA binding protein with serine rich domain 1)
- S100A7 (S100 calcium binding protein A7)
- S100P (S100 calcium binding protein P)
- SAP18 (Sin3A associated protein 18)
- SETD5 (SET domain containing 5)
- SLC12A2 (solute carrier family 12 member 2)
- SLC2A5 (solute carrier family 2 member 5)
- SLC38A2 (solute carrier family 38 member 2)
- SLC5A3 (solute carrier family 5 member 3)
- SLC7A5 (solute carrier family 7 member 5)
- SNRPB (small nuclear ribonucleoprotein polypeptides B and B1)
- SPINK1 (serine peptidase inhibitor Kazal type 1)
- SPOCK1 (SPARC (osteonectin), cwcv and kazal like domains proteoglycan 1)
- SPOCK2 (SPARC (osteonectin), cwcv and kazal like domains proteoglycan 2)
- STX16 (syntaxin 16)
- SYNCRIP (synaptotagmin binding cytoplasmic RNA interacting protein)
- TCN1 (transcobalamin 1)
- TFAP2C (transcription factor AP-2 gamma)
- TGFBR2 (transforming growth factor beta receptor 2)
- TIMM9 (translocase of inner mitochondrial membrane 9)
- TLR4 (toll like receptor 4)
- TM9SF3 (transmembrane 9 superfamily member 3)
- TMEM97 (transmembrane protein 97)
- TMX4 (thioredoxin related transmembrane protein 4)
- TNFRSF10B (TNF receptor superfamily member 10b)
- TNFRSF11B (TNF receptor superfamily member 11b)
- TPX2 (TPX2 microtubule nucleation factor)
- TSPYL5 (TSPY like 5)
- TUBA4A (tubulin alpha 4a)
- TUBB3 (tubulin beta 3 class III)
- TUBB4B (tubulin beta 4B class IVb)
- TXLNA (taxilin alpha)
- UBAP2 (ubiquitin associated protein 2)
- VCAN (versican)
- VGLL4 (vestigial like family member 4)
- XPO7 (exportin 7)
- YTHDF1 (YTH N6-methyladenosine RNA binding protein F1)
- ZDHHC7 (zDHHC palmitoyltransferase 7)
- ZMYM2 (zinc finger MYM-type containing 2)
- ZNF512B (zinc finger protein 512B)
